Organism: Homo sapiens
Source: Enrichr library LINCS L1000 CRISPR KO Consensus Sigs
Set type: genes differentially expressed after knockdown, knockout, mutation or overexpression of the named gene
Resource: https://maayanlab.cloud/sigcom-lincs/#/Download

Up-regulated or higher (248):
ABLIM1, ACP6, ADGRE5, ADPRM, AKR1B10, ALDH1A3, ALDH3B1, ALOX5AP, ANO10, ANXA1, AP1S2, ARHGAP15, ARHGEF3, ARPC3, ASS1, ATF3, ATP10B, ATP2B4, ATP5F1E, ATP6V0E1, ATP6V1D, B2M, BEX3, CADM1, CALCOCO2,
CASP10, CCNG1, CD48, CD53, CD55, CD99, CDH17, CEACAM1, CEACAM5, CEACAM7, CEBPB, CEMIP, CFI, CHAC1, CHEK2, CLEC2B, CLIC5, CLTB, COCH, COG5, COL5A2, COX6B1, CSGALNACT1, CST1, CSTB,
CTSB, CTSS, CX3CR1, CXADR, CXCL1, CXCL5, CXCL8, DCT, DEFB1, DEFB4A, DHRS2, DHRS9, DKK1, DRC9, DSG3, DUOX2, DYNC1I1, ECM1, EDN3, EIF2S3, ERAP2, ERP44, EVI2A, F2RL1, F3,
FABP7, FBXW7, FCGR3B, FXYD3, FXYD5, FYB1, GALNT12, GALNT2, GAPDH, GBP2, GCNT3, GDF15, GIMAP4, GNAS, GPA33, GPM6B, GPRC5A, GYPC, HACD1, HBB, HBD, HERC6, HIGD2A, HLA-A, HLA-B,
HLA-E, HLA-F, HOXB7, HS2ST1, HSPA12A, HSPA2, IFI16, IFI27, IFI35, IFI44, IFI6, IFIT3, IFITM1, IFITM2, IFITM3, IGBP1, IKBKE, IL13RA2, IL1R2, IL2RG, ISG20, ITK, JUNB, KLF2, KLK10,
KLK11, KLK13, KRT1, KRT13, KRT6A, KYNU, LAMA3, LAMC2, LCN2, LCP1, LEF1, LGALS3BP, LIF, LMO4, LXN, LY6D, MAGEA12, MAGEA3, MAGEA6, MAL, MAP2K6, MBOAT7, ME2, METRN, MICB,
MMP11, MMP12, MMP7, MOXD1, MSX1, MVP, MYD88, NEDD9, NMI, NRN1, OAS1, OAS2, OAS3, OLFM4, PADI2, PARP4, PCYOX1L, PDZK1IP1, PHF11, PI3, PIP4K2A, PIP5K1B, PLAC8, PLAUR, PLIN3,
PMEPA1, POPDC3, POU4F1, PRAME, PRKCA, PSAT1, PTCH1, PTX3, RALB, RARRES1, RBM34, RELB, RGS10, RGS4, RHCG, RNASET2, RNF167, RPL36, RRAGD, RRS1, RTCA, S100A10, S100A11, S100A12, S100A7,
S100A8, S100A9, SAT1, SCEL, SCG2, SELL, SELPLG, SERINC5, SERPINA3, SERPINB4, SFRP1, SH3GLB1, SLC2A3, SLC2A5, SLC35G2, SLC6A14, SLPI, SNCA, SNX11, SORD, SP110, SPINK5, SPRR1B, SPRR2B, SPRR3,
SRPX2, STAR, STAT3, STEAP1, SVIL, TARBP1, TCN1, THBS2, TM6SF1, TMED9, TMPRSS11E, TNFAIP3, TNFSF10, TNFSF4, TP53I3, TRH, TRIM16, TSPAN8, TYRP1, USP18, VLDLR, ZDHHC6, ZMAT3

Down-regulated or lower (246):
ABCD3, ADAM9, ADCY9, ADGRF5, ADH1B, ADH1C, ADIRF, AEBP1, AGTR1, AHR, AKR1C3, AKR7A2, ANPEP, ANXA10, AOX1, APMAP, AQP1, ARHGAP29, ARHGEF10, ARNT2, ASMTL, AUTS2, AZGP1, BAD, BANK1,
BASP1, BBOX1, BCAM, BCAT2, BICC1, BLNK, CA2, CALD1, CBX5, CCL19, CCNG2, CD81, CD9, CDC42EP3, CDH11, CDKN2C, CFH, CHN2, CKS1B, CLEC10A, CLEC3B, CLIC2, CLU, COBLL1, COL4A3,
COMP, COXFA4L2, CP, CPB1, CPE, CRIM1, CRIP2, CRP, CTBP1, CTBP2, CXCL13, CXCL14, CXCL9, CYB5A, CYP1B1, CYP2C8, CYP4B1, DCLK1, DDAH1, DIXDC1, DNAJA3, DNMT1, DPP4, DPT, DPYSL2,
DSE, ECHDC3, EFHD1, EFNB2, ELN, ENPP1, ENPP2, ERBB4, FAM13A, FARP1, FASN, FEN1, FERMT2, FGFR3, FIS1, FKBP1B, FRY, FST, FTH1, GAREM1, GC, GNA11, GNG11, GPRC5C, GPX3,
GSTA1, GUCY1A1, GUCY1B1, HIC2, HMGB2, HMGB3, HMGN5, HNMT, HOXC10, HOXC6, HPN, IDO1, IL17RB, INSIG1, IRX5, ITIH3, KCNE4, KCTD12, KCTD3, KIAA0930, KRAS, KRT7, LDLRAD4, LDOC1, LEPR,
LGR4, LIMCH1, LPCAT1, LRP2, LY6E, MACROD1, MAEA, MAOA, MAP4K3, MAP7, MCM7, MGLL, MMP1, MMP9, MN1, MTCL1, MXRA7, NANOG, NBEA, NFATC3, NFIB, NNMT, NOVA1, NPY1R, NRP1,
NXN, ORC1, PAN2, PAPSS2, PAXIP1, PBX3, PDE10A, PDGFC, PDZK1, PEG10, PHTF2, PKD2, PLEKHA5, PLEKHF2, PLK1, PLPP3, PLXNA1, PLXNB1, PLXNB2, PMP22, PON1, PON3, POSTN, PPP1R14B, PPP1R3C,
PTGER4, PTK2, PTMS, PTPN13, PXDC1, RAB20, RAB38, RBBP8, RGS13, RGS5, RIN2, RNASE1, RNF115, RNF19B, RYBP, SCGB1D2, SCGB2A2, SDC2, SDC4, SEMA6A, SERPINF1, SETBP1, SGCE, SIX2, SLBP,
SLC29A1, SLC37A4, SLC38A1, SLC39A6, SLC3A1, SLCO4C1, SPRED2, SPRY1, SPRY2, SSBP2, STK26, SYBU, TBC1D8, TBC1D9, TCF4, TENT4A, TEX30, THBD, THBS1, THY1, TIMM22, TIMP3, TMPRSS3, TMSB15A, TMT1A,
TNFAIP6, TNNT1, TOM1L1, TOX3, TRMT112, TSPAN12, TSPAN13, TSPAN4, TUBGCP3, TUSC3, TXLNA, USP22, VCAM1, VEGFA, WASF1, WEE1, YTHDF1, ZBTB18, ZBTB20, ZNF395, ZNF423

Gene set: PSG4
